# Eplerenone_SW 1271

Organism: Homo sapiens
Source: Harmonizome dataset Tahoe Therapeutics Tahoe 100M Perturbation Atlas
Set type: drug perturbation
Association: gene-drug perturbation associations by differential expression of gene following drug perturbation
Measurement: gene expression by RNA-seq

Eplerenone perturbation in SW 1271 cell line (Tahoe Therapeutics)

Increased expression (100):
TOP2A, HSP90AA1, GOLGA4, RBM39, DSCAM, HNRNPU, ANLN, ZNF292, KIF5B, NAV2, TAF1D, NAP1L1, MATR3, CANX, HNRNPA2B1, YAP1, MYH9, CENPF, CLTC, HSP90B1, ANKRD28, HSP90AB1, TXNRD1, ITGB1, CALU,
SPTBN1, TPX2, NAMPT, NPM1, NUP58, WAC, CEP250, EEF2, CKAP5, SPAG9, MBNL2, DIAPH3, FXR1, SEC31A, SLC2A3, GOLGB1, AFF4, KIAA1958, ASPM, LCORL, TOP2B, XPO1, FNIP1, DNER, PBX3,
SMYD3, CPNE1, ARL6IP1, BIRC2, KANSL1, PAPOLA, HSPA5, NSD2, SMC4, BABAM2, POLR2A, TFG, NCAPD2, TMF1, PDE4D, EEF1A1, AHNAK, GOLGA2, PCBP2, PJA2, PPP1R12A, ASXL1, ETNK1, CUL5, MKI67,
STRBP, QKI, RB1CC1, HELZ, CEP295, RAB2A, PUM2, BIRC6, PPP6R3, ECT2, CKAP2, IL6ST, ITCH, YWHAE, P4HB, BUB1, CALM2, PSME4, GOLPH3, G3BP1, TRIO, MIS18BP1, DCP2, IGFBP3, ARL15

Decreased expression (100):
- TMSB10 (thymosin beta 10)
- TPT1 (tumor protein, translationally-controlled 1)
- ZC3HAV1 (zinc finger CCCH-type containing, antiviral 1)
- GAPDH (glyceraldehyde-3-phosphate dehydrogenase)
- PHLDB2 (pleckstrin homology like domain family B member 2)
- VIM (vimentin)
- ANGPTL4 (angiopoietin like 4)
- SERPINE2 (serpin family E member 2)
- MAP4K4 (mitogen-activated protein kinase kinase kinase kinase 4)
- RIGI (RNA sensor RIG-I)
- RAI14 (retinoic acid induced 14)
- DDX60 (DExD/H-box helicase 60)
- OASL (2'-5'-oligoadenylate synthetase like)
- ZSWIM6 (zinc finger SWIM-type containing 6)
- N4BP2L2 (NEDD4 binding protein 2 like 2)
- AKAP12 (A-kinase anchoring protein 12)
- HMGA2 (high mobility group AT-hook 2)
- RPL35A (ribosomal protein L35a)
- LDHA (lactate dehydrogenase A)
- ENO2 (enolase 2)
- EGR1 (early growth response 1)
- UACA (uveal autoantigen with coiled-coil domains and ankyrin repeats)
- PLOD2 (procollagen-lysine,2-oxoglutarate 5-dioxygenase 2)
- VCL (vinculin)
- FNDC3B (fibronectin type III domain containing 3B)
- CD55 (CD55 molecule (Cromer blood group))
- RPLP1 (ribosomal protein lateral stalk subunit P1)
- UBE2E2 (ubiquitin conjugating enzyme E2 E2)
- EXT1 (exostosin glycosyltransferase 1)
- IMMP2L (inner mitochondrial membrane peptidase subunit 2)
- HLA-A (major histocompatibility complex, class I, A)
- PTMA (prothymosin alpha)
- ZBTB20 (zinc finger and BTB domain containing 20)
- SMURF2 (SMAD specific E3 ubiquitin protein ligase 2)
- MTHFD1L (methylenetetrahydrofolate dehydrogenase (NADP+ dependent) 1 like)
- NALCN (sodium leak channel, non-selective)
- PTPRG (protein tyrosine phosphatase receptor type G)
- CALM1 (calmodulin 1)
- MT2A (metallothionein 2A)
- GPC5 (glypican 5)
- BPTF (bromodomain PHD finger transcription factor)
- GNAS (GNAS complex locus)
- PAG1 (phosphoprotein membrane anchor with glycosphingolipid microdomains 1)
- RPL36 (ribosomal protein L36)
- ZFHX3 (zinc finger homeobox 3)
- HLA-B (major histocompatibility complex, class I, B)
- PRSS23 (serine protease 23)
- DST (dystonin)
- WARS1 (tryptophanyl-tRNA synthetase 1)
- SLC25A37 (solute carrier family 25 member 37)
- THSD4 (thrombospondin type 1 domain containing 4)
- SH3KBP1 (SH3 domain containing kinase binding protein 1)
- TANC2 (tetratricopeptide repeat, ankyrin repeat and coiled-coil containing 2)
- S100A10 (S100 calcium binding protein A10)
- PRR16 (proline rich 16)
- IFIT2 (interferon induced protein with tetratricopeptide repeats 2)
- RPS13 (ribosomal protein S13)
- LRRFIP1 (LRR binding FLII interacting protein 1)
- SAMD4A (sterile alpha motif domain containing 4A)
- MARCKS (myristoylated alanine rich protein kinase C substrate)
- FMN1 (formin 1)
- PMAIP1 (phorbol-12-myristate-13-acetate-induced protein 1)
- JAK1 (Janus kinase 1)
- ENO1 (enolase 1)
- FTH1 (ferritin heavy chain 1)
- IER3 (immediate early response 3)
- PLEK2 (pleckstrin 2)
- TIMP1 (TIMP metallopeptidase inhibitor 1)
- S100A6 (S100 calcium binding protein A6)
- PNRC1 (proline rich nuclear receptor coactivator 1)
- SIPA1L3 (signal induced proliferation associated 1 like 3)
- SERPINE1 (serpin family E member 1)
- NPEPPS (aminopeptidase puromycin sensitive)
- HDAC9 (histone deacetylase 9)
- RABGEF1 (RAB guanine nucleotide exchange factor 1)
- ISG15 (ISG15 ubiquitin like modifier)
- PCED1B (PC-esterase domain containing 1B)
- ABTB2 (ankyrin repeat and BTB domain containing 2)
- RABGAP1L (RAB GTPase activating protein 1 like)
- EFNA5 (ephrin A5)
- H3-3B (H3.3 histone B)
- ZFP36L1 (ZFP36 like 1 zinc finger CCCH-type)
- ARHGEF28 (Rho guanine nucleotide exchange factor 28)
- IFITM3 (interferon induced transmembrane protein 3)
- DCBLD2 (discoidin, CUB and LCCL domain containing 2)
- RPL19 (ribosomal protein L19)
- EGFR (epidermal growth factor receptor)
- PRKCA (protein kinase C alpha)
- ZKSCAN1 (zinc finger with KRAB and SCAN domains 1)
- VPS13C (vacuolar protein sorting 13 homolog C)
- FTL (ferritin light chain)
- S100A9 (S100 calcium binding protein A9)
- PODXL (podocalyxin like)
- IFI44 (interferon induced protein 44)
- GPATCH2L (G-patch domain containing 2 like)
- DPYD (dihydropyrimidine dehydrogenase)
- SVIL (supervillin)
- B2M (beta-2-microglobulin)
- SLCO4A1 (solute carrier organic anion transporter family member 4A1)
- BMPR2 (bone morphogenetic protein receptor type 2)
